# Bicalutamide_NCI-H23

Organism: Homo sapiens
Source: Harmonizome dataset Tahoe Therapeutics Tahoe 100M Perturbation Atlas
Set type: drug perturbation
Association: gene-drug perturbation associations by differential expression of gene following drug perturbation
Measurement: gene expression by RNA-seq

Bicalutamide perturbation in NCI-H23 cell line (Tahoe Therapeutics)

Increased expression (100):
PABPC1, HSP90AB1, YBX3, TXNRD1, EEF1A1, NPM1, TPM3, SYNE2, ERRFI1, RAD51B, CALM2, MKI67, PDE4D, KRT18, HSPA8, TFPI2, KPNA4, RRM2, EIF4B, UBC, STAT1, TPI1, ELL2, AKAP12, HNRNPU,
CSDE1, AHNAK, BZW1, BNIP3L, ANO6, TOP2A, CENPF, GOLGB1, DST, CALD1, YWHAZ, MYH9, HSPA9, SPTBN1, BIRC2, YBX1, RPL3, YWHAE, TOP2B, EEF1G, RPS4X, HIVEP2, OGA, BNIP3, XPO1,
MDM2, EIF3A, CTNNA1, PTGES3, SPTAN1, GOLT1B, CSNK1A1, JMJD1C, ETS1, VMP1, WBP11, TPX2, DNAJC5, RPS12, CEP250, ASPH, RPS7, IL6ST, DYNC1H1, MSH6, STMN1, MARCHF4, PHF21A, DSPP, RPL32,
PCLO, ASPM, HADHA, ARRDC3, NR4A3, NAMPT, ITGA2, SRSF5, CTTN, P4HA1, RPS6, SFTPA2, TM4SF1, HSP90AA1, CKAP5, EPRS1, SETD5, SIPA1L1, MAGI3, PPP3CA, RPL12, ATP1B3, DNAJA1, NFAT5, LRBA

Decreased expression (100):
- GAPDH (glyceraldehyde-3-phosphate dehydrogenase)
- EGR1 (early growth response 1)
- SCD (stearoyl-CoA desaturase)
- ERO1A (endoplasmic reticulum oxidoreductase 1 alpha)
- ACTG1 (actin gamma 1)
- MTHFD1L (methylenetetrahydrofolate dehydrogenase (NADP+ dependent) 1 like)
- OSMR (oncostatin M receptor)
- HSPA5 (heat shock protein family A (Hsp70) member 5)
- ITPR2 (inositol 1,4,5-trisphosphate receptor type 2)
- THSD4 (thrombospondin type 1 domain containing 4)
- POLR2A (RNA polymerase II subunit A)
- GNB1 (G protein subunit beta 1)
- PHLDA1 (pleckstrin homology like domain family A member 1)
- IGF2 (insulin like growth factor 2)
- POTEF (POTE ankyrin domain family member F)
- RAB7A (RAB7A, member RAS oncogene family)
- TMSB10 (thymosin beta 10)
- SHC1 (SHC adaptor protein 1)
- ATP11A (ATPase phospholipid transporting 11A)
- ZCCHC7 (zinc finger CCHC-type containing 7)
- IFI6 (interferon alpha inducible protein 6)
- HMGA2 (high mobility group AT-hook 2)
- HLA-B (major histocompatibility complex, class I, B)
- SLC4A7 (solute carrier family 4 member 7)
- AFF3 (ALF transcription elongation factor 3)
- VIM (vimentin)
- KPNB1 (karyopherin subunit beta 1)
- IER3 (immediate early response 3)
- PRRC2B (proline rich coiled-coil 2B)
- SHANK2 (SH3 and multiple ankyrin repeat domains 2)
- TAS2R14 (taste 2 receptor member 14)
- USP34 (ubiquitin specific peptidase 34)
- AGAP1 (ArfGAP with GTPase domain, ankyrin repeat and PH domain 1)
- EGFR (epidermal growth factor receptor)
- ATG7 (autophagy related 7)
- ZFAND3 (zinc finger AN1-type containing 3)
- PRH1 (proline rich protein HaeIII subfamily 1)
- AGRN (agrin)
- HELZ2 (helicase with zinc finger 2)
- NF1 (neurofibromin 1)
- ZNF207 (zinc finger protein 207)
- NCOA7 (nuclear receptor coactivator 7)
- RPL35A (ribosomal protein L35a)
- TANC2 (tetratricopeptide repeat, ankyrin repeat and coiled-coil containing 2)
- MEF2D (myocyte enhancer factor 2D)
- RSF1 (remodeling and spacing factor 1)
- PHLDB2 (pleckstrin homology like domain family B member 2)
- TAPBP (TAP binding protein)
- IGF1R (insulin like growth factor 1 receptor)
- S100A11 (S100 calcium binding protein A11)
- BSG (basigin (Ok blood group))
- RPS24 (ribosomal protein S24)
- HMGA1 (high mobility group AT-hook 1)
- FMNL2 (formin like 2)
- TMEM131 (transmembrane protein 131)
- FLNA (filamin A)
- PDE10A (phosphodiesterase 10A)
- KCNMA1 (potassium calcium-activated channel subfamily M alpha 1)
- SLC25A37 (solute carrier family 25 member 37)
- ICAM1 (intercellular adhesion molecule 1)
- RYR3 (ryanodine receptor 3)
- BIRC6 (baculoviral IAP repeat containing 6)
- RNF213 (ring finger protein 213)
- SVIL (supervillin)
- MARCKS (myristoylated alanine rich protein kinase C substrate)
- PTK2 (protein tyrosine kinase 2)
- LOC112694756 (uncharaterized LOC112694756)
- FNDC3B (fibronectin type III domain containing 3B)
- GATAD2B (GATA zinc finger domain containing 2B)
- EXT1 (exostosin glycosyltransferase 1)
- NUFIP2 (nuclear FMR1 interacting protein 2)
- UBR4 (ubiquitin protein ligase E3 component n-recognin 4)
- PTPN12 (protein tyrosine phosphatase non-receptor type 12)
- HSP90B1 (heat shock protein 90 beta family member 1)
- E2F3 (E2F transcription factor 3)
- CMSS1 (cms1 ribosomal small subunit homolog)
- LOXL2 (lysyl oxidase like 2)
- IMMP2L (inner mitochondrial membrane peptidase subunit 2)
- PTMS (parathymosin)
- EPAS1 (endothelial PAS domain protein 1)
- KDM6B (lysine demethylase 6B)
- PER1 (period circadian regulator 1)
- ATN1 (atrophin 1)
- SLC2A3 (solute carrier family 2 member 3)
- EP400 (E1A binding protein p400)
- BRD4 (bromodomain containing 4)
- PDIA3 (protein disulfide isomerase family A member 3)
- RBM25 (RNA binding motif protein 25)
- HLA-C (major histocompatibility complex, class I, C)
- PFN1 (profilin 1)
- BLTP2 (bridge-like lipid transfer protein family member 2)
- WDR70 (WD repeat domain 70)
- ATP2A2 (ATPase sarcoplasmic/endoplasmic reticulum Ca2+ transporting 2)
- SLC25A36 (solute carrier family 25 member 36)
- P4HB (prolyl 4-hydroxylase subunit beta)
- UBE2K (ubiquitin conjugating enzyme E2 K)
- SMIM44 (small integral membrane protein 44)
- ARPC2 (actin related protein 2/3 complex subunit 2)
- TBL1XR1 (TBL1X/Y related 1)
- RBPJ (recombination signal binding protein for immunoglobulin kappa J region)
